SPRYD7
Homo sapiens, Harmonizome dataset CM4AI KOLF21J CRISPRi Gene Perturbation Atlas

SPRY domain containing 7.  (NCBI Entrez Gene Database, 57213)

Set type: gene perturbation
Association: gene-gene perturbation associations by differential expression of gene A following perturbation of gene B
Measurement: gene expression by RNA-seq

Increased expression (251):
SYCP1, SPINK6, TNFRSF6B, MUC6, PCDHB7, CNTNAP4, AFM, SH2D6, OR2AG1, GJB1, HBA1, SPINK4, ZNF208, P2RY6, MS4A6E, LOX, TPBGL, HLF, PLEKHG7, CRTC3, CFAP74, CHADL, OR52H1, PLCH2, NFAM1,
MUSK, ATOH7, SPACA5, OIT3, CCNYL1, NWD2, PMCH, CNDP1, ERAP2, PCDHGA11, GPT, BHMT2, CRYGN, C19orf67, HCRTR2, NRROS, RAPSN, KIAA2012, CRH, CRX, ADAT3, MUC20, CRYGB, EBI3, SLC22A11,
TEX53, GMCL2, H1-6, ARX, PCDHGA9, OTOF, GBP6, AVPR1A, PNLIPRP2, VN1R2, LOC124901449, CPHXL2, SMIM38, LRRC8C-DT, LOC124902694, SMIM35, IHO1, CGB3, CFAP157, RTL5, BNIP5, RTL9, CCN4, STMN4, KRT86,
TMEM196, IL5, TACSTD2, ULBP1, CATSPERD, AMHR2, LDHAL6B, TSGA10IP, GGT5, SLC35D3, RS1, SH3TC1, MYOT, MAGIX, GATA3, SOAT2, ROPN1, ASIC4, TMEM119, FMR1NB, PTH, ATP2B3, S100B, FPR2, LRRC74B,
DYTN, DCAF12L2, WFDC8, FBXO39, PDCD1LG2, HTR1B, CRYBA4, RPA4, SLC38A8, FZD1, SCN3B, CD247, LHX2, EPO, LOC730098, CARD9, PTGDR, SHOX, RIPPLY2, BEAN1, RSAD2, TDRD15, HSD17B13, UBQLNL, SERPINB11,
DPRX, CDHR4, SLC52A1, FAM163A, CLEC4C, PCDHGA2, CNTF, ADAM7, OR56A4, EDN3, GCGR, KLK7, MS4A1, EFCAB3, CALHM3, POLR1D, SPATA16, TMEM164, PASD1, PSMA8, TMPRSS13, SERPINB2, CASQ1, GGN, PLA2G5,
PGM5, ZPLD1, ADAM18, OR14A2, GPR149, RIPK3, ITPKA, NRSN1, PDK4, TRIM7, CACNA2D4, CCDC78, KCNH4, ZC3H11B, CFAP126, LRRC38, NOTCH4, LPA, TGM1, BRIX1, SGMS2, ZNF692, NPIPA1, ENG, STAT4,
CRISPLD1, SLC22A1, AURKA, TENM3, SNRPA1, NAIF1, SHTN1, ZNF207, KIRREL3, TNNC1, H3C13, PAG1, GCSH, PCDHB10, EVI5L, CNN2, HINT1, CHCT1, LRRK2, EGFL6, RNF214, EIF4G1, TOX3, CTNNA1, CPOX,
GVQW3, TRAPPC10, PARP1, CA12, RALGAPB, ZDBF2, FOXH1, PLEKHM2, ACSF3, ATG9A, SYNPR, KLHDC7A, CYRIA, STARD7, TENT4A, GTPBP8, INPP5B, SMAD5, SPATC1, LRRC37A2, SPTSSA, MSANTD3, MAFA, CIITA, ABCG4,
UPK3B, THRB, NAT1, CACNG2, GGT7, MLLT3, GLO1, PDE4DIP, RRAGA, OSBPL2, HS3ST3A1, WDR43, EXTL2, MOSPD1, EGR1, SACK1D, LDB2, FBXO28, MLKL, NUP205, ZSCAN5A, TEC, KAT8, NDUFAF3, MARCKS,
DNAJC16

Decreased expression (116):
DPPA2, AKAP19, DERA, TNS1-AS1, DCLK3, LMLN, LARP4B, PLAC1, RGN, TRIB3, FDXACB1, TMEM151A, EPN3, GJA3, FADS6, NOD2, UPK3A, GABRA1, CA9, PODNL1, DGKQ, PPP1R3G, PSD4, DCST1, GPRASP1,
TMEM81, AADACL3, ADAM21, PTGS1, SCARA5, ZNF99, COL9A2, VAV1, ERFE, GLYATL1B, INMT, RASA4, GBX1, LIF, STRC, PKLR, LOC112694756, SPRR2F, PCDHGA1, THTPA, STAB1, EXTL1, UPF1, PPP1R7, SLC10A1,
ST6GALNAC3, DCXR, SLC14A2, PLCB4, ARHGEF35, EIF2AK1, LRSAM1, GPAM, RRP7A, GPX3, H2BC10, IL23A, DHX15, SPA17, RBM44, ZNF70, MAP1LC3B2, C17orf100, COPS4, PTPRJ, TIMM10B, ING2, DPCD, HYOU1, ZNF530,
GPCPD1, AP1M2, NT5M, FAM3A, ACVR1C, TRIM27, NINL, BLACAT1, CACNA2D2, TFDP1, LINC02762, CAPRIN1, CIPC, PUSL1, TRA2A, BTN2A1, COG5, OBI1, WASHC2A, TPST2, ITGAV, NHLH2, DEUP1, RIBC2, SLC23A1,
TYW1B, KLHL11, LYRM9, MGST1, BCL6B, SLC29A4, JPH4, TNFSF11, ABCD1, TOM1L2, L1CAM, MINPP1, NECAB3, CEBPZOS, ATF3, ESRRA
